Organism: Rattus norvegicus
Source: Enrichr library DrugMatrix
Set type: genes differentially expressed in rat or human cells and tissues after a compound
Resource: https://ntp.niehs.nih.gov/drugmatrix/

Up-regulated or higher (315):
Abat, Abcc6, Abhd14b, Acaa1b, Acadl, Acads, Acox1, Acsl4, Acsm2, Adh1c, Agl, Agxt2, Aif1, Akr1d1, Alb, Amacr, Apoa1, Apoa5, Apoe, Arl1, Tat, Atp6v1c1, Atp6v1h, Baat, Bet1,
Bnip1, Bsg, Btf3, Bzw1, C18h18orf32, C1h11orf58, C3, C4bpa, C8b, C9, Cavin3, Ccdc126, Ccdc47, Ccdc59, Ccs, Cd14, Cd1d1, Cd302, Cdc42, Cdk9, Ces1c, Ces1e, Cib1, Clpp, Cmbl,
Cmc1, Coa5, Col18a1, Comt, Copb2, Cox14, Cox19, Cox7a2l, Cox7b, Cp, Cpb2, Cpn1, Cpq, Cpt1a, Cstb, Ctsc, Cyb5a, Cyp17a1, Cyp2a2, Cyp2c22, Cyp2e1, Cyp51, Dhrs1, Dio1, Dmac1,
Dnajc12, Dnajc15, Uox, Dpys, Ebp, Eef1b2, Eef1g, Ehhadh, Eif2s1, Eif2s2, Eif3g, Emc3, Ephx1, Erp29, Fabp7, Fads1, Fads2, Fahd1, Fahd2a, Fam98a, Fcna, Fetub, Fmo1, Fth1, Gadd45a,
Gadd45gip1, Gc, Gck, Gclc, Gk, Glyatl2, Gne, Grhpr, Gstm1, Gsta3, Gtf2b, Hacd2, Hadh, Hao2, Herpud1, Hmgcr, Hnrnpf, Hoga1, Hpn, Hprt1, Hrg, Hsd17b2, Hspa8, Hspb3, Hspb8, Hspe1,
Iah1, Iars1, Ilk, Imp3, Inmt, Insig2, Itih3, Jagn1, Khk, Klkb1, Kynu, Lactb2, Lamp1, Lamtor1, Larp7, Lars1, Lhpp, Lias, LOC100912041, LOC120101643, LOC498277, Lrpap1, Lsr, Mat1a, Mat2b,
Mbl1, Me1, Mgat2, Mgmt, Mgst1, Mpc1, Mrfap1, Mrpl16, Mrpl17, Mrps16, Mrps24, Msrb1, Mst1, Mtarc2, Mtch2, Mvd, Myd88, Nap1l4, Naxe, Ndufb5, Ndufb7, Ndufb8, Nedd4, Nedd8, Nit1,
Nit2, Npm1, Nr1h4, Nsa2, Nsdhl, Ntmt1, Nubp1, Nudt21, Nudt7, Nupr1, Osgin1, Ostf1, P4hb, Pah, Pdia3, Pdia4, Pecr, Pemt, Pgrmc1, Pi4kb, Pitpnb, Plac8, Plbd1, Pmvk, Pole4,
Polg2, Polr2i, Pon1, Ppie, Ppp1ca, Ppp1cc, Prdx4, Prkd3, Prodh2, Psma1, Psmb10, Psmb2, Psmb3, Psmb7, Psmc4, Psmd12, Psmd3, Psmd4, Psmd6, Psme1, Psmg1, Psph, Puf60, Rack1, Rarres2,
Rbm25l1, Rbp1, Rcl1, Reep6, Retsat, RGD1309362, RGD1563521, RGD1565157, Rnf5, Rpl10a, Rpl21, Rpl32, Rps19, Rps20, Rps3a, Rps6, Samm50, Sar1b, Sc5d, Scarb1, Sccpdh, Scp2, Sdc2, Sdf2l1, Sec22b,
Selenop, Sephs2, Serf2, Serpina3c, Serpina3m, Serpind1, Serping1, Sft2d1, Slc10a1, Slc22a1, Slc22a7, Slc25a10, Slc25a33, Slc27a2, Slc2a2, Slc3a2, Slc66a2, Slc7a7, Slc7a9, Slpi, Snrnp25, Snw1, Sod1, Sparc, Srd5a1,
Srsf5, St3gal6, Stmp1, Sult1b1, Sult2a1, Swi5, Tacr1, Tcp1, Thada, Tmem126a, Tmem14c, Tmem256, Tor1a, Tprg1l, Tsc22d1, Tsku, Tst, Ttc1, Tuba1b, Txn1, Txndc12, Ube2v2, Ube2z, Ubl4a, Ugdh,
Ugp2, UGT1A6, Ugt2b15, Unc50, Unc5a, Urah, Use1, Uso1, Usp3, Uxt, Vps25, Vps29, Yrdc, Ywhag

Down-regulated or lower (285):
Aadac, Aadat, Abcb11, Acaa2, Acly, Acox2, Acp2, Acsl1, Adra2b, Adtrp, Agt, Ahcy, Ak3, Akr1c14, Aldh3a2, Aldh6a1, Ang, Ankrd13c, Anpep, Aox1, Apcs, Apoa2, Apoc1, Arf4, Arl8b,
As3mt, Asgr1, Asgr2, Asic3, Atp5f1a, Atp5f1c, Atp5mc2, Atp5mc3, Atp6ap2, Atp6v1f, Azgp1, Banf1, Bcap31, Bckdhb, Bkgd, Bri3, C13h1orf115, C1qa, C1qb, C1qbp, C2, C4bpb, Ca3, Capn15, Carhsp1,
Cbs, Ccl6, Cd63, Cd74, Cdc50a, Cdh1, Cdo1, Cela1, Cept1, CES5, Cfl1, Chchd3, Chmp5, Chpt1, Churc1, Cideb, Cisd1, Clta, Cmpk1, Cops9, Cox5a, Cpeb4, Cpne3, Creg1, Crot,
Crym, Ctdsp1, Cth, Cxxc5, Cycs, Cyp1a2, Cyp2c11, Cyp2c6, Cyp3a18, Cyp3a23-3a1, Cyp4f6, Cyp7a1, Dcxr, Ddc, Ddx6, Dhtkd1, Diaph1, Dmgdh, Dnajc3, Dusp7, Ebpl, Ece1, Echs1, Ei24, Eif5,
Elp2, Esd, Ethe1, Faap24, Fabp1, Ftcd, Fyttd1, G0s2, G6pc1, Galnt2, Gamt, Gbe1, Gchfr, Gckr, Gda, Gdi2, Ghdc, Gjb1, Glod5, Gnmt, Grpel1, Gsta2, Gstt3, Hacl1, Hectd1,
Hhex, Hibadh, Hmga2, Hnrnpk, Hnrnpm, Hp, HSD3B, Ibsp, Icam1, Id2, Immt, Irak1, Isca2, Itih4, Itpa, Kank1, Katnbl1, Kcna2, Kdelr2, Kmo, Lamp2, Lcat, Ldha, Ldhal1, Lhfpl3,
Lman1, LOC679725, Lrpprc, Lsm14a, Maob, Map2k5, Mdh2, Mgat3, Mif, Mrpl43, Mrps5, Mxd4, Naxd, Ndel1, Ndfip1, Ndufa3, Ndufa5, Ndufs2, Nfib, Ninj1, Nipsnap3a, Nlgn2, Nme2, Nr1h3, Nrep,
Nt5e, Olig1, Orm1, Os9, Pabir1, Pacc1, Pbld1, Pcbp1, Pck1, Pcmtd2, Perp, Pgap6, Pgk1, Pigr, Plbd2, Pld2, Plpp3, Pon2, Popdc2, Ppp1r3c, Prdx1, Prelid1, Proc, Psma4, Psmd2,
Ptcd3, Pts, Pttg1ip, Pxmp2, Rab11a, Rab5if, Rac1, Rai14, Rbbp6, Rbbp7, Rdh16, RGD1561181, Rida, Rmnd5a, Rnase4, Rnf128, Rnf130, Rnf19a, Rpl10, Rpl12, Rpl29, Rpl39, Rpl6, Rps10, Rps11,
Rps15, Rps17, Rps8, Rrp7a, Sdhd, Selenof, Serpina10, Serpina3n, Sert1, Shfl, Shmt2, Slc25a25, Slc37a4, Smad5, Smim14, Snx3, Son, Sorbs1, Spp2, Ssr2, Stac3, Stard10, Stard7, Stat3, Stt3b,
Sult1a1, Sult1e1, Sypl1, Tagln2, Tars1, Tgoln2, Tmbim6, Tmed2, Tmed9, Tmem150a, Tmem176a, Tmem183a, Tmem205, Tmt1a, Tmub1, Tnfsf12, Tob2, Tpt1, Tram1, Trappc13, Tsen34, Tspan12, Txnip, Ubl3, Upb1,
Uqcrc2, Urod, Vegfa, Vmp1, Vps51, Vtn, Wbp1l, Xylb, Zfand6, Zfp36l1

Set: Acetaminophen-100 mg/kg in Corn Oil-Rat-Liver-0.25d
